Gene list: PPCS
Species: Homo sapiens
Database: Harmonizome dataset CM4AI KOLF21J CRISPRi Gene Perturbation Atlas
Description: phosphopantothenoylcysteine synthetase. Biosynthesis of coenzyme A (CoA) from pantothenic acid (vitamin B5) is an essential universal pathway in prokaryotes and eukaryotes. PPCS (EC 6.3.2.5), one of the last enzymes in this pathway, converts phosphopantothenate to phosphopantothenoylcysteine (Daugherty et al., 2002 [PubMed 11923312]).[supplied by OMIM, Mar 2008] (NCBI Entrez Gene Database, 79717)
Set type: gene perturbation
Association: gene-gene perturbation associations by differential expression of gene A following perturbation of gene B
Measurement: gene expression by RNA-seq

Increased expression (224):
TMPRSS11D, BDKRB2, IL1A, KRTAP13-4, CD22, MUCL1, TNFSF13, CNTN6, B3GNT6, FETUB, ERICH6B, RP1, CNTNAP4, SPMAP1, AMER2, ALX3, ZAR1, INSM1, CBLIF, NR4A3, LGALS4, CCN5, TREML2, UPB1, DDN,
HES7, SLC35G5, UBE2I, GFRA3, NR1H4, IL22RA1, CD14, SERPINA10, SERPINA11, DSG3, ADGRE3, COLEC10, ZNF492, TNFSF15, SPDYE4, APLN, CA1, GIMAP4, TAL2, TRPV6, GPR22, OTUD6A, HTR3E, TRPV3, XCL1,
OLIG1, MEF2B, LACTBL1, LYVE1, DLL4, SULT1A4, SKOR2, ARSF, FGF21, CIMIP2B, RHCG, RSPH4A, MYEOV, PELI1, GATA6, SDR16C5, MOV10L1, LRRC73, IL7R, HTRA4, LTB4R2, RHOXF2, SPMIP10, DRC5, LINC02798,
LOC124906010, ACP4, ARMH2, STPG3, FLACC1, KASH5, OPN4, TACR2, KLHL33, PCDHA3, LIPJ, ELAVL4, OR6T1, SLCO1B3, TSSK4, GJA3, SOX1, IFIT2, TFPI, TMIE, CCR4, SPDYC, TLR8, IL6, PTP4A1,
CD79B, AGT, DSG1, COX6B1, NYAP2, CRYGA, ANKRD31, THTPA, CLRN3, CXCR2, ANKRD63, HSPA1L, CDHR4, RNASE11, DCAF8, LCT, CCDC154, NACA2, DBX2, IER5L, DMBT1, ONECUT3, CMTM2, TIGIT, VAX1,
PCDHGB2, HUS1B, MAMLD1, ARL13A, ANKRD52, ACSBG2, CPN2, C10orf105, DKK1, WNT4, CLEC18A, CHIT1, CHRNA6, CHRNA1, ENTPD8, DRD5, PCDHGA4, BAHCC1, EVI2A, MS4A2, TTC16, TEX12, LGALS9B, ASCL5, SLC22A7,
FGF9, ST8SIA4, LGALS2, CCDC87, CIB4, XCR1, ADAM29, ANGPTL5, PRG2, ANKRD2, DBH, PCDHB6, ICAM2, FGF10, MMP3, ALOX15B, STMND1, FAM216B, ATOH7, ADGRF5, DAND5, CDCP2, GH1, MPL, HLA-DPA1,
C2orf78, TSKS, EIF4E, PVALB, CCDC92B, PATL2, RAB8A, TP53I13, RAD51D, POLR1B, PGF, FGF22, NSUN5, C5orf47, UBE2Z, ASAP1, ST13, DEPDC1, SERPIND1, AIFM3, FIGNL2, RAPGEF4, TAP2, ETS1, IRF8,
L2HGDH, RCHY1, C1orf210, ZCCHC14, TBC1D13, DDTL, SCAMP4, CASTOR2, FAM110A, EIF2AK2, ZNG1E, KHSRP, RWDD3, PTDSS2, ANKFY1, YIPF4, NONO, ILF3, CLIP2, FRMD4A, NRG3, ZCCHC9, PDE8A, ATRNL1

Decreased expression (91):
CCDC51 CHRNA9 SCN7A RAB9B DNAI7 CDH24 BMX XG SHISA7 ARAP2 FOLR1 ITGBL1 SLC46A1 SLC16A11 ACRBP GADL1 PPP1R3A COLQ LY6G5C GCKR CRB1 RGN CD177 CATSPERT TNFSF13B
BBS5 LDB3 CFAP141 SERPINB3 RSRC2 C2orf81 H2BC4 STRC NOTCH2NLB FMO3 LEP COL23A1 SCT RABAC1 GPR139 MRC2 ANO3 VSTM1 ANKRD53 TRPV1 GPNMB C19orf38 GNRH1 AKAP5 NUMBL
BRF2 ELMO1 CARD14 RPL18 GNA14 LGR6 ALKBH2 RXFP1 PREPL RBMX CELSR3 GXYLT1 SCN1B ALS2CL DDX19A TMOD2 RABGGTA PQBP1 SETD1B GLMN SLC38A1 SIMC1 PDCD10 ITM2A PHC3
IL20RA RPS6 HJURP HLA-DRA SCD5 ABTB3 PODXL2 P2RY11 HLA-E TMEM253 FNTA ZNF740 TIMM44 TCTN2 FKBP15 EID2B
